acetohexamide-1829
Homo sapiens, Harmonizome dataset CMAP Signatures of Differentially Expressed Genes for Small Molecules

Set type: small molecule perturbation
Association: gene-small molecule associations by differential expression of gene following small molecule perturbation
Measurement: gene expression by microarray

Increased expression (99):
ADGRG2, AGFG2, ANKRD26, APOL6, APP, ATP10D, ATP6V1D, CAMTA2, CATSPERZ, CCDC88C, CDC25C, CDKN1C, CNNM2, CPD, CXCL12, CYLD, DBT, DYRK3, EFR3A, EML4, ESR1, GABBR2, GNAQ, H2BC11, HIC2,
HOXC5, IFI27, IFI44, IFI44L, IFI6, IFIH1, IFIT1, IFIT3, IFITM1, IGF1R, INPP5B, IRF9, ITGA2B, KCTD17, KIAA0319L, KLHL20, KMT2A, LARP7, LEF1, LOC644450, MCC, MED28, MEGF6, MINK1, MLLT10,
MPDZ, MSRB2, MX1, MX2, NOD1, NUP205, OAS1, OAS2, OAS3, OASL, PADI1, PARVA, PCDH1, PIK3R1, PLD2, PLK3, PLSCR1, PLXND1, POLL, PRDM2, PXMP4, PYY, RAB6A, RNASEH2B, RPH3AL,
RSAD2, SEC63, SFTPB, SIPA1L3, SLC20A2, SLC68A1, SP110, SPAM1, SRSF1, STAT1, SULT1B1, TCF4, THRB, TRAF3IP2, TRIO, TRMO, UNC5B, URB1, USP18, UTRN, WDR1, WNT2, ZNF286A, ZNF609

Decreased expression (99):
- AP4M1 (adaptor related protein complex 4 subunit mu 1)
- ARHGEF6 (Rac/Cdc42 guanine nucleotide exchange factor 6)
- ARMC6 (armadillo repeat containing 6)
- ATP11B (ATPase phospholipid transporting 11B (putative))
- ATP8B1 (ATPase phospholipid transporting 8B1)
- BCAS3 (BCAS3 microtubule associated cell migration factor)
- BPNT2 (3'(2'), 5'-bisphosphate nucleotidase 2)
- BRIX1 (biogenesis of ribosomes BRX1)
- C1orf115 (chromosome 1 open reading frame 115)
- C6orf47 (chromosome 6 open reading frame 47)
- CCP110 (centriolar coiled-coil protein 110)
- CDC42BPB (CDC42 binding protein kinase beta)
- CDIPT (CDP-diacylglycerol--inositol 3-phosphatidyltransferase)
- CENPT (centromere protein T)
- CEP112 (centrosomal protein 112)
- CHST10 (carbohydrate sulfotransferase 10)
- CHST12 (carbohydrate sulfotransferase 12)
- CYB5R3 (cytochrome b5 reductase 3)
- DDX54 (DEAD-box helicase 54)
- DEAF1 (DEAF1 transcription factor)
- DHX38 (DEAH-box helicase 38)
- DMBT1 (deleted in malignant brain tumors 1)
- ENTPD3 (ectonucleoside triphosphate diphosphohydrolase 3)
- ERCC5 (ERCC excision repair 5, endonuclease)
- ERF (ETS2 repressor factor)
- ETV4 (ETS variant transcription factor 4)
- EXO1 (exonuclease 1)
- F2R (coagulation factor II thrombin receptor)
- FAM53B (family with sequence similarity 53 member B)
- FBXW12 (F-box and WD repeat domain containing 12)
- GALNT12 (polypeptide N-acetylgalactosaminyltransferase 12)
- GDPD3 (glycerophosphodiester phosphodiesterase domain containing 3)
- HDAC5 (histone deacetylase 5)
- HDAC7 (histone deacetylase 7)
- HDHD3 (haloacid dehalogenase like hydrolase domain containing 3)
- HIRA (histone cell cycle regulator)
- HSD17B4 (hydroxysteroid 17-beta dehydrogenase 4)
- KBTBD4 (kelch repeat and BTB domain containing 4)
- KIAA0894
- KRT15 (keratin 15)
- LARP6 (La ribonucleoprotein 6, translational regulator)
- MAN2B2 (mannosidase alpha class 2B member 2)
- MIR22HG (MIR22 host gene)
- MKS1 (MKS transition zone complex subunit 1)
- MXD3 (MAX dimerization protein 3)
- MYO1D (myosin ID)
- NECAB3 (N-terminal EF-hand calcium binding protein 3)
- NHLRC2 (NHL repeat containing 2)
- NR1H3 (nuclear receptor subfamily 1 group H member 3)
- NUPR1 (nuclear protein 1, transcriptional regulator)
- OTUB2 (OTU deubiquitinase, ubiquitin aldehyde binding 2)
- PELI1 (pellino E3 ubiquitin protein ligase 1)
- PILRB (paired immunoglobin like type 2 receptor beta)
- PIM1 (Pim-1 proto-oncogene, serine/threonine kinase)
- PLA2G12A (phospholipase A2 group XIIA)
- PLA2G15 (phospholipase A2 group XV)
- POLG2 (DNA polymerase gamma 2, accessory subunit)
- POMT1 (protein O-mannosyltransferase 1)
- POR (cytochrome p450 oxidoreductase)
- PPBP (pro-platelet basic protein)
- PPT2 (palmitoyl-protein thioesterase 2)
- PPWD1 (peptidylprolyl isomerase domain and WD repeat containing 1)
- PRELID3B (PRELI domain containing 3B)
- PRKAB2 (protein kinase AMP-activated non-catalytic subunit beta 2)
- PTCD1 (pentatricopeptide repeat domain 1)
- PTPN6 (protein tyrosine phosphatase non-receptor type 6)
- RAB11FIP1 (RAB11 family interacting protein 1)
- RAD54L2 (RAD54 like 2)
- RBM28 (RNA binding motif protein 28)
- RCBTB1 (RCC1 and BTB domain containing protein 1)
- RNF38 (ring finger protein 38)
- ROGDI (rogdi atypical leucine zipper)
- RPS6KA1 (ribosomal protein S6 kinase A1)
- RPS6KA3 (ribosomal protein S6 kinase A3)
- S100A4 (S100 calcium binding protein A4)
- SELENBP1 (selenium binding protein 1)
- SERINC5 (serine incorporator 5)
- SH3GL1 (SH3 domain containing GRB2 like 1, endophilin A2)
- SIAH2 (siah E3 ubiquitin protein ligase 2)
- SLC38A12 (solute carrier family 38 member 12)
- SLC8B1 (solute carrier family 8 member B1)
- SMUG1 (single-strand-selective monofunctional uracil-DNA glycosylase 1)
- SPAG4 (sperm associated antigen 4)
- SPRY2 (sprouty RTK signaling antagonist 2)
- SREBF1 (sterol regulatory element binding transcription factor 1)
- STAG3L1 (STAG3 cohesin complex component like 1 (pseudogene))
- STIM1 (stromal interaction molecule 1)
- SUPT5H (SPT5 homolog, DSIF elongation factor subunit)
- TNKS2 (tankyrase 2)
- TRAPPC11 (trafficking protein particle complex subunit 11)
- TSC1 (TSC complex subunit 1)
- UBIAD1 (UbiA prenyltransferase domain containing 1)
- UFSP2 (UFM1 specific peptidase 2)
- VASP (vasodilator stimulated phosphoprotein)
- ZBED1 (zinc finger BED-type containing 1)
- ZCCHC10 (zinc finger CCHC-type containing 10)
- ZMAT5 (zinc finger matrin-type 5)
- ZNF324 (zinc finger protein 324)
- ZSCAN16 (zinc finger and SCAN domain containing 16)
